YME1L1
Homo sapiens, Enrichr library LINCS L1000 CRISPR KO Consensus Sigs

Set type: genes differentially expressed after knockdown, knockout, mutation or overexpression of the named gene
Resource: https://maayanlab.cloud/sigcom-lincs/#/Download

Up-regulated or higher (243):
AASDHPPT ACTB ADH1C ADIPOQ ADM ADORA2B ADRA2A AGTPBP1 AK4 AK5 ANKRD49 ANXA1 AOC1 AP1S2 APOD ASNS ATF4 BET1 BEX3 BIK BPIFA1 C1QBP CA2 CALB1 CAMK2N1
CASP2 CD14 CD58 CD9 CEMIP CHAC1 CHP1 CLEC11A CLEC7A COG7 COL6A1 COX4I1 COX5B COX6B1 COX7B CP CREB3L1 CST1 CST3 CSTA CTH CTSB CXCL8 DACT1 DDIT3
DDIT4 DDT DEFB1 DGKA DHRS2 DLK1 DMAC2L EHD4 EIF3F EIF5A ELF3 ELOB ELOVL2 EMP1 ETNPPL EVI2A F12 F3 FABP5 FAM162A FBN2 FCGBP FCGR2A FGF1 FN1
FTH1 FXYD3 G0S2 GAPDH GDF15 GGH GMFG GNAS GOLGA8A GOT1 GPR183 GPX1 GPX2 GPX4 GRAMD2B GZMK HEY1 HIGD1A HMGCS2 ICAM2 ID1 ID3 IGFBP2 IMPA1 INHBE
IQGAP2 ITGB4 ITM2A ITM2C JAG1 JCHAIN KLHL2 KRT13 KRT14 KRT15 KRT17 KRT18 KRT23 KRT5 LARP6 LCN2 LEFTY1 LEPROT LITAF LPAR1 LPIN2 LRRC17 LRRC8D LSM7 LY96
LYN MAOA MBP MECOM METTL5 MFAP5 MFF MMD MME MPC1 MRPS16 MRPS28 MSX1 MUC16 MUC5AC MUC5B MXRA7 MYNN NDUFB1 NDUFB8 NFIL3 NNMT NOS3 NUDT4 NUTF2
OAZ1 OPHN1 PADI2 PASK PEG3 PENK PER2 PHGDH PHLDA1 PIGK PITX1 PLA2G2A PLAAT4 PLAUR PLBD1 PLIN1 PLLP PLPP2 PLS3 PMP2 POU2AF1 PRKAR2B PRR4 PSAT1 PSMA7
PSMB3 PTCH1 PTX3 R3HDM4 RAB40B RAP1B RBM7 RBP4 RCAN2 RGCC RGS10 RGS4 RPL26 RPL36 RPS27L RTN3 RTP4 S100A2 S100P SATB2 SC5D SCAND1 SCGB2A1 SCNN1A SEMA5A
SERPINA1 SERPINB2 SERPINF1 SIRT3 SIX1 SLC26A2 SLC7A11 SLIRP SLPI SNAI2 SPINK1 SPRR3 SSR3 ST6GALNAC2 STC2 STEAP1 STK38L STUM STXBP6 TAC1 TARBP1 TF TFF3 TGFA THBS1
THBS2 TIMM8B TMBIM1 TMEM126B TMEM165 TMEM59 TMPRSS4 TNFSF4 TRIB3 TRIM29 TSPAN8 TSPO TXNDC9 UQCR11 UQCRH UQCRQ VDR WIPI1

Down-regulated or lower (248):
SLC46A3 TRMT5 STEAP4 CCN2 SLC7A7 DIP2C IL33R UGDH DSG1 HMGB2 MCM2 MLLT10 TNS3 CLU WT1 LMOD1 IDI1 GDI2 CSGALNACT1 CDC123 TPSAB1 CTSO RPRM TBC1D9 CXCL14
FABP6 APOA1 TM4SF4 SLC34A2 SMARCA1 ANXA13 PPP3CA PPP1R3C OSBPL10 SNRNP200 TM4SF1 LARP4B ADGRG6 MCM5 IGF1 RBM10 NOTCH2 ARHGAP12 CDS1 DNAJC1 DHCR7 ANGPT1 YME1L1 STON1 IGSF3
KANK2 FKBP4 P3H2 PDGFC KIF5B WAC CYP4B1 SCGB1D2 ATP10D COL4A3 PARD3 BICC1 FEN1 PDZK1IP1 S100A9 HSPA14 ATP6V0D1 GTF3C2 SF3A1 NBPF10 STK26 LMO3 GTPBP4 HGS NFATC3
EDNRA TTC39A ILF2 LDOC1 EIF4G1 ADGRL2 NEK2 OPN3 SRGN GLA LRP2 HERC5 MSRB2 TSPYL5 MAP7 SMTN SEPHS1 HBB MDFIC ESR1 POLD1 PBX1 GALC UCP2 ODC1
GNPAT CHGB UPF2 MIOS S100A12 EIF1AY RPS4Y1 SFTPD ATP5F1C ARID1A HMGCS1 GATA6 PDSS1 TRIM37 ENAH PON3 NDNF TMSB15A ZNF248 PIAS1 RNASE2 CEACAM6 ABCG2 SETBP1 ALDH1A2
ZDHHC6 MT1H DNAJA3 UTP18 OSR2 ABCA3 RERE CKS1B MEIS2 FBXO21 MPO BMI1 MTPAP SLC27A2 COL4A6 EPHX2 EFR3A PLN DES PLA2G7 ACE2 PDZK1 RUBCN EIF2AK1 NEBL
AOC3 CYP1B1 PUF60 DLG5 KRT19 CXCL5 RBPMS ST6GALNAC5 ABI1 GRB14 KCTD3 SPART DHTKD1 PRPF18 WDR37 G6PD SEC16A TPSB2 PTPN13 IRAK1 CAMP CYBRD1 ADGRA3 HACD1 CPB1
COG2 MCM10 TUG1 MYH11 AKAP13 KPNA2 HIP1 ENPEP HTATIP2 CTBP2 TMEM131 SLC3A1 ADAMTS1 RFTN1 AKR7A2 EIF3B PRG2 SLC24A3 CXCL6 KIF13B SSBP2 DCLK1 SLC1A1 LAMP3 PFKP
S100A8 CRABP2 MAMLD1 AGPAT5 BST2 FLRT3 ZHX2 PITRM1 CST6 DNMT3A CCT3 TENT5A HNRNPR ERAP2 MGP ZMYND11 NSDHL HLA-DPB1 IARS2 VTCN1 SLC75A1 FCRL2 PON2 PAGE4 NR4A2
LAPTM4B CYFIP2 DDX24 MX1 SCRIB HPCAL1 CNOT4 RARRES1 PLA2G4A LTF ELANE TM4SF20 SOCS1 SVIL PRC1 CUL2 CREM JAK1 NINL STAM FARP1 CRISP3 WWTR1
